ChIP-seq For H3K27ac In R6/1 Vs WT Up GSE140117
Mus musculus, Enrichr library HDSigDB Mouse 2021

Study: GSE140117
Set type: gene signatures collected for Huntington's disease research
Resource: https://www.hdinhd.org/

Genes (96):
- Actr3b (ARP3 actin-related protein 3B)
- Adam23 (a disintegrin and metallopeptidase domain 23)
- Adarb1 (adenosine deaminase, RNA-specific, B1)
- Arhgef10 (Rho guanine nucleotide exchange factor 10)
- Arhgef38 (Rho guanine nucleotide exchange factor 38)
- Asb4 (ankyrin repeat and SOCS box-containing 4)
- Atp13a5 (ATPase type 13A5)
- Auh (AU RNA binding protein/enoyl-coenzyme A hydratase)
- Bach2 (BTB and CNC homology, basic leucine zipper transcription factor 2)
- Bcl2l10 (Bcl2-like 10)
- Cacna2d1 (calcium channel, voltage-dependent, alpha2/delta subunit 1)
- Chst11 (carbohydrate sulfotransferase 11)
- Cldn20 (claudin 20)
- Crtam (cytotoxic and regulatory T cell molecule)
- Cubn (cubilin)
- Cx3cr1 (C-X3-C motif chemokine receptor 1)
- Dab1 (disabled 1)
- Dapk1 (death associated protein kinase 1)
- Dynlrb1 (dynein light chain roadblock-type 1)
- Ect2l (epithelial cell transforming 2 like)
- Edar (ectodysplasin-A receptor)
- Elmo1 (engulfment and cell motility 1)
- Ephb2 (Eph receptor B2)
- F2rl2 (coagulation factor II thrombin receptor like 2)
- Farp1 (FERM, ARH/RhoGEF and pleckstrin domain protein 1)
- Fdft1 (farnesyl diphosphate farnesyl transferase 1)
- Foxp1 (forkhead box P1)
- Gab2 (growth factor receptor bound protein 2-associated protein 2)
- Gabrb2 (gamma-aminobutyric acid type A receptor subunit beta 2)
- Galnt18 (polypeptide N-acetylgalactosaminyltransferase 18)
- Garnl3 (GTPase activating RANGAP domain-like 3)
- Gdpd4 (glycerophosphodiester phosphodiesterase domain containing 4)
- Gpatch1 (G patch domain containing 1)
- Grin1 (glutamate receptor, ionotropic, NMDA1 (zeta 1))
- Hcrtr2 (hypocretin (orexin) receptor 2)
- Hsd11b1 (hydroxysteroid 11-beta dehydrogenase 1)
- Ikzf5 (IKAROS family zinc finger 5)
- Itgad (integrin, alpha D)
- Itgbl1 (integrin, beta-like 1)
- Kalrn (kalirin, RhoGEF kinase)
- Kcnq3 (potassium voltage-gated channel, subfamily Q, member 3)
- Kif1b (kinesin family member 1B)
- Kif6 (kinesin family member 6)
- Klf12 (Kruppel-like transcription factor 12)
- Kndc1 (kinase non-catalytic C-lobe domain (KIND) containing 1)
- Macrod2 (mono-ADP ribosylhydrolase 2)
- Mertk (MER proto-oncogene tyrosine kinase)
- Mir346 (microRNA 346)
- Myo3b (myosin IIIB)
- Nkx2-4 (NK2 homeobox 4)
- Nrros (negative regulator of reactive oxygen species)
- Nt5e (5' nucleotidase, ecto)
- Nudt16l1 (nudix hydrolase 16 like 1)
- Opcml (opioid binding protein/cell adhesion molecule-like)
- Pard3 (par-3 family cell polarity regulator)
- Parvb (parvin, beta)
- Pcp4 (Purkinje cell protein 4)
- Pfn3 (profilin 3)
- Plcz1 (phospholipase C, zeta 1)
- Plekhs1 (pleckstrin homology domain containing S1)
- Plin4 (perilipin 4)
- Plxna2 (plexin A2)
- Por (cytochrome p450 oxidoreductase)
- Ppp6r2 (protein phosphatase 6, regulatory subunit 2)
- Prima1 (proline rich membrane anchor 1)
- Prkce (protein kinase C, epsilon)
- Pxdn (peroxidasin)
- Rab3gap2 (RAB3 GTPase activating protein subunit 2)
- Rap1gds1 (RAP1, GTP-GDP dissociation stimulator 1)
- Rapgef4 (Rap guanine nucleotide exchange factor (GEF) 4)
- Rhobtb1 (Rho-related BTB domain containing 1)
- Rras2 (RAS oncogene related 2)
- Sccpdh (saccharopine dehydrogenase (putative))
- Scfd2 (Sec1 family domain containing 2)
- Schip1 (schwannomin interacting protein 1)
- Shisa9 (shisa family member 9)
- Sipa1l1 (signal-induced proliferation-associated 1 like 1)
- Slc5a11 (solute carrier family 5 (sodium/glucose cotransporter), member 11)
- Slco5a1 (solute carrier organic anion transporter family, member 5A1)
- Smarcd1 (SWI/SNF related BAF chromatin remodeling complex subunit D1)
- Sp9 (trans-acting transcription factor 9)
- Spdl1 (spindle apparatus coiled-coil protein 1)
- Stk38l (serine/threonine kinase 38 like)
- Svop (SV2 related protein)
- Tbc1d14 (TBC1 domain family, member 14)
- Tmcc3 (transmembrane and coiled coil domains 3)
- Tnrc6a (trinucleotide repeat containing 6a)
- Umps (uridine monophosphate synthetase)
- Unc79 (unc-79 homolog)
- Uvrag (UV radiation resistance associated gene)
- Vav2 (vav guanine nucleotide exchange factor 2)
- Vav3 (vav guanine nucleotide exchange factor 3)
- Wasf3 (WASP family, member 3)
- Wsb2 (WD repeat and SOCS box-containing 2)
- Xkr5 (XK related 5)
- Zfat (zinc finger and AT hook domain containing)
